Organism: Mus musculus
Source: Enrichr library RNAseq Automatic GEO Signatures Mouse
Set type: genes differentially expressed between conditions of a GEO RNA-seq study

Up-regulated or higher (250):
3425401B19Rik, 5730409E04Rik, Abca4, Abtb3, Acacb, Acot2, Acvr1c, Adck1, Adra1b, Afmid, Akap1, Akap10, Akr1b10, Aldh1b1, Amer1, Amz2, Arpin, Art3, Asb12, Aste1, Atm, Atosa, Bacc1, BC052040, Bche,
Bckdhb, Bmpr1b, Bzw2, C9orf72, Capn3, Cav1, Cbln1, Ccdc167, Ccdc69, Ccn4, Cdh20, Cdo1, Cend1, Cfap20dc, Chd4, Cipc, Cisd1, Clip4, Cmtr2, Coa5, Cplane1, Crhr2, Cyb5d1, Cyp2u1, Dctd,
Decr2, Dmac2, Dmxl2, Dna2, Dnal4, Dner, Dtd1, Ebpl, Eepd1, Efnb1, Eid2b, Eif5a2, Eml1, Eml6, Enho, Entpd5, Entrep1, Epdr1, Eps8l3, Erc2, Erg28, Exoc3, Fam13a, Fam220a, Fbxl22,
Fbxo40, Fgl2, Fhl2, Fitm2, Fktn, Frmd5, Fsaf1, Fut4, Fyco1, Gab1, Gal, Gch1, Gja5, Glrx, Gm10033, Gm12346, Gm18190, Gm18609, Gm5776, Gpr161, Gpr27, Gpr68, Gstm7, H2-Q2, Hdac9,
Hlcs, Homer1, Hopx, Hsd17b4, Hsdl2, Hspa2, Hspb3, Hspb7, Ift122, Igfbpl1, Impg1, Irx3, Kbtbd4, Kcnv2, Kdm1b, Kdm4a, Klhl31, Klhl41, L2hgdh, Lmbr1, Lonrf2, Lpar3, Lratd1, Lrba, Lrrc39,
Lrrc9, Lrtm1, Lsmem1, Mab21l2, Mafb, Mapkbp1, Marchf8, Mcf2l, Mien1, Mlh3, Mon1b, Mov10l1, Mpzl3, Mtr, Mtrfr, Mtrr, Mtus2, Mx2, Mybphl, Mylk3, Myrfl, Nab1, Nat8f3, Ndufaf7, Nedd4l,
Nefl, Negr1, Nek3, Nhsl2, Nudt7, Oxsm, Pak3, Pank1, Pccb, Pcgf3, Pcnx4, Pcsk6, Pctp, Pdk3, Pdzd2, Pex19, Pgap1, Pgap3, Pgm5, Phactr2, Pias3, Plaat1, Pomk, Pou6f2, Prmt3,
Prpsap2, Pter, Ptprz1, Pus7l, Qrsl1, Rad51c, Rcan2, Rcbtb2, Rgl1, Rmnd1, Rpgrip1l, Rtn4rl1, Rwdd2b, Sdhaf4, Sdhc, Sema3c, Sh3bgr, Shisa2, Sirt5, Skida1, Slc20a2, Slc25a12, Slc39a10, Slc47a1, Slitrk5,
Smim20, Smpx, Smug1, Smyd1, Smyd4, Snx24, Sod2, Sorcs2, Sox3, Spata6l, Spink2, Spring1, Srpk3, Syp, Tagln3, Tcap, Tctn3, Tdrkh, Tgfbrap1, Tigd2, Tjp2, Tle6, Tmem120a, Tmem132c, Tmem17,
Tmem177, Tmem182, Tmtc4, Togaram2, Trappc2, Tril, Trp53bp2, Trp53inp2, Tshz1, Ttc8, Ttll5, Uprt, Uqcc1, Vash2, Vipas39, Vps8, Wdpcp, Wdsub1, Yap1, Zbtb5, Zc3hav1l, Zfp114, Zfp251, Zfp341, Zfp46

Down-regulated or lower (250):
3830403N18Rik, 4930447C04Rik, 4930523C07Rik, 4930524B15Rik, Aatk, Ache, Adam11, Adamtsl5, Adgrf3, Afap1l2, Aire, Alox5, Ankrd13d, Ankrd34b, Anxa3, Aoc3, Hap1, Apoc1, Aqp6, Arhgap4, Arhgap45, Arl8a, Atp1a3, Atp1b4, Atp2a1,
Atp9a, Baiap3, Batf3, BC021891, Cacnb1, Cadm3, Cadm4, Camkk1, Camkv, Capg, Catsperz, Cbarp, Ccdc106, Cd2, Cd209c, Cd248, Cd37, Cd74, Cd79b, Cdh13, Cdh8, Cdkl2, Cenpv, Cercam, Chd3,
Chd5, Chi3l1, Chrm4, Cntfr, Coch, Cotl1, Cpa1, Cplx1, Cpne6, Crocc2, Crybg2, Csf2rb, Cyp2d22, Ddc, Dhdh, Dlgap3, Dpf1, Dusp26, Edn1, Eef1akmt3, Elavl3, Eno2, Erfe, Espnl, Fam131c,
Fam81a, Fbxo2, Fbxo41, Fbxo6, Fcrl1, Fez2, Fgfrl1, Fkbp11, Fndc5, Gad2, Galns, Galnt14, Gas6, Gdpd2, Glipr1, Glipr2, Glrp1, Gm3164, Gng3, Got1l1, Gpr162, Gpsm3, Gstt3, Guca1a, H1f0,
H1f2, H2bc4, Hapln4, Hhatl, Hip1r, Icosl, Ifitm2, Igdcc4, Igfbp2, Itgb2, Kcnab3, Kcnj4, Kcnk3, Kcnk5, Kcnq4, Kdelr3, Kif1a, Kifc3, Klhdc7a, Klhl6, Klk13, Krt20, Laptm5, Lhfpl4, Lif,
Lmntd1, Ly6e, Map7d2, Mapk8ip2, Mapre3, Marchf9, Matk, Mcam, Mlph, Mag, Myh11, Myo5c, Myot, Nacad, Nags, Nap1l5, Neb, Nefh, Nlgn3, Nlrp10, Nodal, Nos1, Nptxr, Nrap, Nrip3,
Nrsn2, Nxf7, Oat, Odad4, Or2y7, P2rx1, Padi2, Padi3, Padi4, Pax8, Phf19, Phyhd1, Pilra, Plac8, Plcd4, Plcxd1, Plin5, Pnck, Pnma2, Pnma3, Pnma8c, Prkcd, Prkcg, Prph, Psd,
Ptk2b, Ptpn6, Ptprcap, Pwwp4a, Rab27a, Rasgrf2, Rasgrp4, Rgl3, Rgs11, Rgs7bp, Rhox5, Rin1, Ripk3, Rps6kl1, Rtl1, Runx3, Sapcd1, Scn1b, Sdc3, Sel1l3, Selplg, Sema3b, Septin1, Serpine2, Slamf9,
Slc13a4, Slc30a2, Slc36a2, Slc39a4, Slc44a4, Slc4a5, Slc67a1, Slc7a10, Smoc1, Snhg11, Sord, Sp140, Spi1, Srcin1, Srl, St3gal1, Stim1, Stxbp2, Sult5a1, Susd2, Syngr3, Sypl2, Syt7, Sytl4, Tagln2,
Tceal3, Tcfl5, Tent5a, Tesc, Tex19.1, Tlcd3b, Tmem59l, Tnfrsf12a, Tnfrsf13b, Tnnc2, Tnni2, Tnnt3, Tppp, Ttyh2, Tuft1, Vil1, Vill, Vipr1, Vsir, Xirp2, Xkr6, Xlr, Zbtb7b, Zfp773, Zfp853

Set: Chd4 Nurd Directly Sarcomere GSE109012 1
Study: GSE109012
